RN-486
Homo sapiens, Enrichr library LINCS L1000 Chem Pert Consensus Sigs

Set type: genes differentially expressed after treatment with a drug or compound
Resource: https://maayanlab.cloud/sigcom-lincs/#/Download

Up-regulated or higher (246):
ACLY, ACP5, ACYP2, ADM, AGL, AIM2, AKAP8, ALDH3A1, ALDH5A1, ALG6, ALOX5, ANKRD10, AQP3, ARG2, ARNT2, ASAH1, ATP9A, BAG1, BTN3A3, CASP10, CCL19, CCNB1, CCNE2, CD38, CD3D,
CD9, CDC42EP4, CDKN1C, CHN1, CHST15, CIAO3, CISH, CKAP4, CKB, CLCA2, CLCN3, CLU, COG7, COXFA4L2, CRISP3, CRKL, CSAD, CSGALNACT1, CSRP2, CSTA, CTSK, CUL4A, CXCL10, CXCL11, CXCL13,
CXCL9, DCXR, DIO2, DNAJC12, DYNC1I1, ECM1, EEF1A2, EIF2S3, EIF4G1, EIF5A, ELOVL6, EPHB2, FADS1, FADS2, FASN, FCN1, FGFR3, FKBP14, FKBP4, GABRE, GALNT7, GBP1, GCAT, GDF15, GLRX,
GMPR, GNLY, GPNMB, GPX1, GRB7, GSR, GZMA, GZMK, HK2, HLA-DQA1, HOXB7, ID3, IDO1, IFI27, IFI6, IFITM1, ISG15, ITGA6, KCNK3, KLF2, KMO, KRT13, KRT18, KRT5, KRT6A,
KRT7, KYNU, LAMA5, LDLR, LEF1, LGALS2, LPAR6, LRRC59, LTF, LY6D, LYPD3, LYZ, MAGEA3, MAGEA6, MAL, MAP7, MARCKSL1, MEOX2, MFSD12, MITF, MMP11, MMP9, MPHOSPH8, MPPED2, MSMO1,
MSX1, MTA1, MTCL1, MXI1, NAA16, NARF, NDFIP1, NDRG1, NDUFS6, NEFH, NELFCD, NFE2, NKX3-1, NPIPB3, NPL, NUP50, NUSAP1, OSBPL10, P2RX5, PCDH9, PCMTD2, PCSK5, PDE8B, PERP, PGD,
PITPNC1, PITX1, PLA2G2A, PLA2G4A, PLAU, PMEPA1, PMP22, PPBP, PPP1R3C, PRAME, PRR4, PRR5, PSMB8, PSMB9, PSMD12, PTGES, PWP1, PYCR1, QPCT, RAB8A, RAI14, RASIP1, RCBTB2, RCN1, REXO2,
RHCG, RHOB, RHOBTB3, RNF114, RNF43, RPP40, RRM2, RRP12, RRS1, RSAD2, S100A2, S100A7, S100A8, S100A9, SCD, SCML1, SCO2, SEC61G, SERINC5, SERPING1, SFN, SIK1, SLC16A1, SLC16A6, SLC1A3,
SLC25A4, SLC25A46, SLC2A1, SLC2A6, SLC39A8, SLC5A6, SLC6A8, SLC7A5, SMAD1, SNAI2, SNAP25, SORBS2, SPRR1B, SPTBN1, SRC, SREBF1, ST3GAL5, STAT1, STOM, TAL1, TAP1, TBC1D9, TBX3, TGFBI, TGM2,
TNFSF10, TPD52, TPM4, TRAT1, TRIB2, TRIM16, TRIM29, TRMT2B, TSC22D1, TSEN2, TXNIP, UFM1, VDAC1, VEGFA, VPREB3, VPS37B, WT1, XAF1, YTHDF1, ZNF512B, ZNF652

Down-regulated or lower (247):
ACAA2, ACOT9, ACTG2, ADAP1, ADGRG6, ADGRL2, ADH1B, ADH1C, ADO, AGT, AHCYL2, AKR1B10, AKR1C1, AKR1C2, AKR1C3, AKT3, ALCAM, ALOX5AP, ANPEP, ANXA4, AOC1, AP1S2, APBB2, AREG, ARHGAP29,
ARMCX2, ASCL1, ASS1, ATP10B, ATP1A1, BBOX1, BCL2, BCL2A1, BLNK, BMP2, C7, CALCA, CCN1, CCN2, CD164, CD302, CD44, CD53, CD55, CDC123, CDC42EP3, CDH17, CEACAM5, CEP55, CFLAR,
CHAC1, CHRDL1, CLIC5, COL9A2, CORO1A, CPT1A, CRABP1, CREB3L2, CRYAB, CRYBG1, CTSE, CTSH, CTSV, CX3CR1, CXCL1, CXCL2, CXCL3, CXCL5, CXCL6, CXCL8, CYP3A5, DDAH1, DOK5, DPYSL3, DSG1,
DTX4, DUSP2, EGR2, EGR3, EML1, ENPP4, EPB41L4B, EPS8, ERLIN2, F2RL1, FAR2, FCGBP, FCMR, FERMT1, FEZ1, FGA, FGB, FGG, FLRT3, FMO2, FNBP1, FOXG1, FUT8, GAB2, GATA6,
GATM, GCH1, GEM, GNAI1, GPC3, GPM6B, GPX3, GSPT2, GULP1, HAL, HAS2, HEPH, HSD17B2, IARS2, ID2, IER5, IGF2R, IMPA2, INAVA, IRF4, IRF8, IRS1, ITGB2, JAK1, KLF10,
KLK5, KLK7, LAPTM5, LARP6, LCP1, LGALS4, LGR4, LIF, LIPA, LIPG, LPXN, LY86, MACF1, MAGED1, MAMLD1, MAPKAPK2, MATN2, MBP, MDFIC, ME2, MGP, MMP1, MS4A4A, MUC2, MYH11,
MYL12B, NAMPT, NEBL, NECTIN3, NFKBIA, NFKBIE, NRBF2, NTS, NUCKS1, OXA1L, OXTR, PADI2, PAK1, PAK3, PAPSS2, PBX3, PCLAF, PCNA, PDGFC, PDGFRA, PEG10, PER1, PIK3CD, PLCE1, PLS1,
PLS3, PMAIP1, PNMA2, PNMA8A, POF1B, POSTN, PPARG, PROM1, PTGIS, PTN, PTPRE, PTPRN2, PTX3, RAB11FIP1, RAB29, RBP4, RCAN1, RFTN1, RGS1, RGS10, RGS2, RNF128, RPS6KA1, SCD5, SCG5,
SEC11A, SEL1L, SERPINA1, SERPINE2, SESN1, SFRP1, SGCE, SH3BP5, SH3GL3, SLA, SLC12A8, SLC1A1, SLC35D2, SLC38A1, SLC39A14, SLC46A3, SLC75A1, SLIT2, SORL1, SPINK1, SPP1, SRPX, SUCLG2, TFF1, TFF2,
TFF3, TFPI2, THAP12, THBS2, THEMIS2, TIMM9, TM4SF4, TM9SF3, TNFAIP3, TNFRSF11B, TNFRSF1B, TSPAN8, TTC39A, TUBB6, TYRP1, UCP2, UGT2A3, UGT2B17, UVRAG, VNN1, VSIG4, WWTR1
